Organism: Homo sapiens
Source: Enrichr library LINCS L1000 Chem Pert
Set type: genes differentially expressed after treatment with a drug or compound
Resource: https://clue.io/

Up-regulated or higher (94):
KCNMA1, TCF12, LAMB4, SYNGR3, PRX, MLNR, TBX10, PKLR, CAPG, CD40, GUF1, PTK2B, ARHGEF16, PPIA, ENDOU, GNL3L, DICER1, YIPF1, BTBD2, MPC2, NQO2, APIP, CTF1, SMARCC1, HSP90B1,
PPFIBP2, PTPN21, ADAM10, RREB1, CYP2W1, CYP2J2, ASRGL1, NPEPL1, MVB12B, AOX1, ITGBL1, ZNF10, IGHM, SPEN, CCKAR, MAIP1, ANP32A, NR0B1, SERPINB13, DNAJB2, GNG5, GNAT1, CCHCR1, PDE4DIP, DTL,
ADH5, NPDC1, JAK2, TBC1D1, TUBB6, TMT1A, CCL4, ASGR1, SLC27A3, LSM14A, ITGA5, JMJD7, CORIN, ASB4, TRIM13, CTBP2, SLC26A1, SMC1A, NR0B2, CELF3, NPHP4, RFX1, CLCNKB, CEBPZ, MNAT1,
DCAF10, CRBN, ITGA2B, C5, ANKRD12, PMAIP1, OPRM1, PRKAG2, RBM15B, LHX1, ESR1, SNCA, NOTCH1, CD81, RRP8, PPARG, EP300, CCL25, RPA1

Down-regulated or lower (61):
- EBLN2 (endogenous Bornavirus like nucleoprotein 2)
- BCAT1 (branched chain amino acid transaminase 1)
- FAM149B1 (family with sequence similarity 149 member B1)
- ERBB2 (erb-b2 receptor tyrosine kinase 2)
- HES1 (hes family bHLH transcription factor 1)
- AGRN (agrin)
- GUK1 (guanylate kinase 1)
- ARF6 (ARF GTPase 6)
- DHRS7B (dehydrogenase/reductase 7B)
- FRMD4B (FERM domain containing 4B)
- DDOST (dolichyl-diphosphooligosaccharide--protein glycosyltransferase non-catalytic subunit)
- CYB5R4 (cytochrome b5 reductase 4)
- ULK2 (unc-51 like autophagy activating kinase 2)
- HNF4A (hepatocyte nuclear factor 4 alpha)
- GBE1 (1,4-alpha-glucan branching enzyme 1)
- ADCK2 (aarF domain containing kinase 2)
- CTAG2 (cancer/testis antigen 2)
- AKT1 (AKT serine/threonine kinase 1)
- RAD50 (RAD50 double strand break repair protein)
- DPT (dermatopontin)
- ZNF395 (zinc finger protein 395)
- HFE (homeostatic iron regulator)
- BLOC1S1 (biogenesis of lysosomal organelles complex 1 subunit 1)
- ARTN (artemin)
- BHLHE40 (basic helix-loop-helix family member e40)
- CCR9 (C-C motif chemokine receptor 9)
- EMILIN1 (elastin microfibril interfacer 1)
- KRT31 (keratin 31)
- SNX13 (sorting nexin 13)
- CTNNAL1 (catenin alpha like 1)
- PPP1R17 (protein phosphatase 1 regulatory subunit 17)
- AMACR (alpha-methylacyl-CoA racemase)
- AHCYL2 (adenosylhomocysteinase like 2)
- KIFBP (kinesin family binding protein)
- CAPRIN2 (caprin family member 2)
- ATP6V1D (ATPase H+ transporting V1 subunit D)
- FUBP1 (far upstream element binding protein 1)
- NOP14-AS1 (NOP14 antisense RNA 1)
- GYG2 (glycogenin 2)
- EFNA4 (ephrin A4)
- ANK2 (ankyrin 2)
- CYP1A1 (cytochrome P450 family 1 subfamily A member 1)
- ELF4 (E74 like ETS transcription factor 4)
- ATG12 (autophagy related 12)
- CDKN2D (cyclin dependent kinase inhibitor 2D)
- HESX1 (HESX homeobox 1)
- FAM120A (family with sequence similarity 120 member A)
- PRKACA (protein kinase cAMP-activated catalytic subunit alpha)
- ZNF862 (zinc finger protein 862)
- CRB1 (crumbs cell polarity complex component 1)
- CALU (calumenin)
- PGRMC1 (progesterone receptor membrane component 1)
- ATP2A3 (ATPase sarcoplasmic/endoplasmic reticulum Ca2+ transporting 3)
- HNRNPL (heterogeneous nuclear ribonucleoprotein L)
- RAB27A (RAB27A, member RAS oncogene family)
- CCNA1 (cyclin A1)
- CDH2 (cadherin 2)
- NRIP1 (nuclear receptor interacting protein 1)
- BTBD7 (BTB domain containing 7)
- CIAO3 (cytosolic iron-sulfur assembly component 3)
- DHRS2 (dehydrogenase/reductase 2)

Set: CPC018 NPC 24H-penitrem a-10.0
